IRF9
Homo sapiens, Harmonizome dataset CM4AI KOLF21J CRISPRi Gene Perturbation Atlas

interferon regulatory factor 9.  (NCBI Entrez Gene Database, 10379)

Set type: gene perturbation
Association: gene-gene perturbation associations by differential expression of gene A following perturbation of gene B
Measurement: gene expression by RNA-seq

Increased expression (225):
SLCO1B3, AZGP1, OR10A3, C8orf48, OR2J3, ASPA, DIRAS2, RFPL2, ANKRD34A, FABP12, TNFSF15, HES5, SRL, SRPX2, FOXL1, TMEM212, CST11, NAPSA, TXLNB, FGF23, TXNDC2, F2, TMEM89, OR6J1, PITX3,
ANKRD30B, ICAM5, CACNG3, LOXL4, GALNT5, IL17B, TGM3, SLC10A6, HIC1, SPINK13, MUC20, KRT77, TSHZ1, CPLX4, MPP4, MAS1, NMUR2, ABCA6, TEX35, MDFIC2, CSGALNACT1, TMPRSS4, DOK7, GRAP, SPATA25,
GATA1, GATA3, OR7D2, SLC22A8, SLC2A5, SPATA31C1, SMIM35, IHO1, ACOD1, TCIM, SLC7A13, MT3, OR10H1, GPX6, MGAT4D, CCDC42, ASIC3, CLEC3A, NXPE2, CLDN9, ARL5C, DMP1, LIPK, PVRIG, ERAS,
SLC22A11, OR7C1, AWAT2, NPIPB8, GPR85, ALG10B, MS4A13, CLDN22, GJD2, KCNT1, SH3TC2, ADAR, P2RY6, A1CF, APOC2, CLIC5, NOAZFP, KLK2, SPATA9, NIM1K, IGIP, OCM, SLC17A8, PCDHGB2, VAX2,
TH, HTR1B, LRRC36, PHOSPHO1, FBXO40, MRLN, CPA4, SLC52A1, WFDC5, ERICH6B, CYSLTR1, C2CD4B, STAT5A, CLRN2, VWA3B, IL19, EFCAB3, GP2, MAB21L1, P2RX2, BLID, HHLA2, OR11G2, PRSS33, MYADML2,
IHH, GPR62, ASH1L, ZNF497, TBX15, BTG4, ZNF532, NUTM2B, SRD5A2, DDI1, MSMB, CHST5, KCNC2, CMTM5, HSPB7, POU3F2, ATP6V0D2, B4GALNT2, FCN1, SCGB1A1, MSLN, ZMYND10, STAB2, PTGER3, UBE2G1,
MAPRE2, CLU, RUSC2, UST, ANKRD46, SMARCA5, ACKR4, PKNOX1, BRD8, SOX8, CYYR1, LAD1, CSTF1, NRIP1, ZNF701, BRWD3, TM9SF2, NCKAP5L, EPB41L3, SAV1, TMEM132B, SLC71A2, CTPS2, P3H3, PGAP3,
ZNF155, EDRF1, VPS33A, ZNF732, ATP7B, TNKS, EYA1, AQP11, ICMT, THSD8, KCNJ8, LGALS14, IER5L, COX7A1, PGM5, EPHA10, PCDHGA9, AGA-DT, TNFSF11, DCAF4L1, CCDC17, CTAGE4, NBR1, STK38L, TTC39A,
ANKRD37, FBXO11, NEK1, NHSL2, SLC25A22, DEDD, SETD1A, BNIP1, ATF7IP2, CA5B, DSE, ACOX1, GPD2, SNX22, CHMP7, DNAJC27, RIN1, TGFB3, CCDC141, PTPRN2, RMP64, TENT4A, MYO5A, ZFC3H1, TM4SF20

Decreased expression (109):
ITIH6 PSMA8 SLC28A1 DGAT2L6 CELF6 ECM1 OR13A1 RASGEF1C KLRK1 LOC124902436 SLC5A8 LRRC56 TCN1 NUDT18 NR4A3 PCDHGA12 ADH4 KCNIP3 ZC2HC1B RGPD1 CXCL2 IL32 TMEM215 ENPP6 LOC390937
LY6G6D PLA2G2A RTL5 SHLD3 AMN SMIM17 GABRR1 ERVV-2 CH25H MSX1 NDUFB10 CALHM3 C7 DBI PCDHGA5 ADCK5 CALM1 PISD KPNA2 ARL17B RBFA ALKBH7 CYP3A5 FADS2 ATP5MF
CLIC6 C9orf78 CTIF FKBP14 HAL MOB3C PFDN5 PCGF2 ABR MRI1 COMMD1 KATNB1 ZNF613 PRKCSH SERF1A GAL3ST3 DNAJC15 BHLHE40 MEIOB PDAP1 CRYGB NTRK3 AKAP3 TDRD1 SLC31A2
LMNTD2 KLHL25 NMT1 STEAP1 RTF2 GOLGA7 DUSP12 UAP1 RHPN1 SLIRP ITGA11 SEC61G ABHD2 TRAF2 TRAM1L1 BCL2L13 DGKE ZBTB14 CD59 CCT2 YAE1 GLRA1 ART3 LENG9 STARD7
VIPAS39 ZBTB8B FDPS FXYD1 CNGA4 TIGD7 IGF2BP3 FHAD1 CENATAC
